Gene list: Mouse liver 10 months vs 22 months GSE3150 aging:329
Species: Mus musculus
Database: Enrichr library Aging Perturbations from GEO
Study: GSE3150
Set type: genes differentially expressed between older and younger samples
Resource: http://www.ncbi.nlm.nih.gov/geo/

Up-regulated or higher (470):
1200015M12Rik, 1200016E24RIK, 3930401B19Rik, Aadac, Aamp, Aass, Abcd3, Acsm1, Acss2, Actg1, Adh4, Adtrp, Afm, Agmo, AI195470, Alas1, Aldh1a7, Aldh4a1, Aldh7a1, Aldh9a1, Amfr, Amy1, Apcs, Apoa4, Apoa5,
Apoc3, Apof, Apol9b, Apon, Aqp1, Aqp8, Ar, Por, Arrdc3, Asgr1, Asl, Atf5, Atp5f1a, Atp5me, Atp6ap1, Atp6v0c, AW112010, BC052688, BC089597, BC094435, Bcap31, Bhmt2, Bkgd, Bnip3, Bsg,
Btg1, C1ra, C1s1, C2, C3, C4b, C4bp, C6, C78339, C8a, C8g, Cald1, Calr, Cpb2, Cbr1, Ccl9, Ccs, Cct2, Cct5, Cct6a, Cd1d1, Cd74, Ces1c, Ces1g, Ces2a,
Ces2c, Ces2e, Ces3b, Cfh, Cfi, Chchd2, Chmp2a, Cldn3, Clptm1l, Clu, Cmtm8, Col18a1, Comt, Cp, Cpn2, Creb3l3, Csde1, Csnk2b, Cst3, Ctnnb1, Ctsb, Ctsc, Ctsd, Ctsh, Ctsz,
Cyp1a2, Cyp26a1, Cyp27a1, Cyp2a5, Cyp2b13, Cyp2c39, Cyp2c68, Cyp2c70, Cyp2d10, Cyp2f2, Cyp2j5, Cyp3a13, Cyp3a41b, Cyp4f14, Cyp4v3, Cyp7a1, Dbt, Ddx3x, Decr2, Depp1, Dgat2, Dhcr7, Crp, Dmgdh, Dynlt3,
E430024C06RIK, Ebp, Echs1, Eef2, Efhd2, Egln2, Eif3f, Eif4a1, Eif5, Eif5a, Elovl2, Enpep, Etfa, Etfb, F10, F12, F13b, F2, F5, F7, Fabp2, Fads2, Fads6, Fah, Fam25a,
Fau, Fcgrt, Fdps, Fdx1, Fetub, Fgl1, Fmo1, Fmo3, Fn1, Ftcd, Ftl1, Gabarapl1, Gcgr, Gclm, Gdi2, Ghitm, Ghr, Gjb1, Gjb2, Glrx5, Gls2, Glud1, Glul, Gm10221, Gm10268,
Gm10269, Gm12508, GM19558, Gm19579, Gm6402, Gm8225, Got1, Gpld1, Grhpr, Grn, Gsta1, Gsta2, Gsta4, Gstm1, Gstm2, Gstm3, Gstm6, Gsto1, Gulo, H1f2, H2-D1, H2-Eb1, H2-Q10, H2-T23, H2bc13,
H2bc4, Hacl1, Hagh, Hal, Hamp, Hba-a2, Hbb-b1, Hc, Herpud1, Hgfac, Hhex, Higd1c, Hmgcs1, Hmgn1, Hnf4a, Hpn, Hsd17b2, Hsp90aa1, Hsp90ab1, Hsp90b1, Dap, Idi1, Ifi27, Ifitm2, Ifitm3,
Igf1, Igfals, Igkv6-23, Iigp1, Inhca, Iqgap2, Itih1, Itih3, Itih4, Iyd, Keg1, Kng1, Krt18, Krt8, Lamp1, Lamp2, Lap3, Laptm4a, Lcat, Lcn2, Ldhd, Lect2, Lgals9, Lipc, LOC100048552,
LOC100048884, LOC100503055, LOC630855, Lpgat1, Lpin1, Lrg1, Lsr, Ly6e, Malat1, Maob, Mbl1, Mbl2, Mcfd2, Mlxipl, Morf4l2, Mpc1, Mpnd, Mrfap1, Msrb1, Mst1, Mt2, Mtarc1, Psap, Mug1, Mug3-ps,
Mup10, Mup7, Naca, Nadk, Naprt, Nat8f2, Ncoa4-ps, Ndrg2, Ndufa8, Ndufs7, Nfix, Nit2, Nudt7, Oaz1, Oaz1-ps, Orm1, Os9, Otc, Paqr9, Park7, Parp16, Pck1, Pdia3, Pecr, Pemt,
Pfn1, Phlda1, Pigr, Pnp, Pnp2, Pnpla7, Pomp, Ppp1r3b, Proc, Prodh, Proz, Prxl2b, Psmb4, Psmb7, Psmd8, Psme1, Pten, Ptprf, Pygl, Qprt, Rab3a, Rabac1, Rdh11, Rdx, Rexo2,
Rgn, Rida, Rnaset2a, Rnf125, Rnf5, Rpl10, Rpl11, Rpl13, Rpl14, Rpl14-ps1, Rpl17-ps10, Rpl17-ps9, Rpl18, Rpl18a, Rpl19, Rpl21, Rpl23a, Rpl26, Rpl27, Rpl27a, Rpl3, Rpl31-ps12, Rpl31-ps17, Rpl32, Rpl35,
Rpl35a, Rpl36a, Rpl36al, Rpl37a, Rpl38, Rpl4, Rpl5, Rpl6, Rpl7, Rpl7a, Rpl8, Rpl9, Rplp0, Rplp1, Rplp2, Rpn1, Rps10, Rps11, Rps16-ps2, Rps18-ps6, Rps2, Rps24, Rps26, Rps27a, Rps3a1, Rps4x,
Rps5, Rps6-ps4, Rps7, Rps8, Rsrp1, Saa1, Saa2, Saa4, Saraf, Sc5d, Scd1, Sdc1, Sec14l2, Serinc1, Serpina10, Serpina11, Serpina3k, Serpina3m, Serpina6, Serpind1, Serpinf2, Serping1, Sfxn1, Spp1, Slc10a1,
Slc22a1, Slc25a1, Slc25a47, Slc27a5, Slc29a1, Slc37a4, Slc39a4, Slc40a1, Slc47a1, Slc60a2-ps1, Slc6a13, Slco1b2, Snx3, Acat2, Spint2, Sqle, Sqstm1, Srsf5, Ssr3, Stard4, Sucnr1, Sult2a8, Synj2bp, Tcn2, Tecr,
Tfr2, Thrsp, Tkt, Tlcd2, Tm7sf2, Tmbim6, Tmed10, Tmed2, Tmem147, Tmem176a, Tmem176b, Tmem205, Tmem37, Tmem50a, Tmsb4x, Tmt1a, Tmt1a2, Tmt1a3, Tnfrsf1a, Tprkb, Trp53inp1, Tst, Tstd1, Ttc36, Ttpa,
Tuba1b, Txn1, Ubb-ps, Ubl3, Ubxn1, Ubxn2a, Ugdh, Ugt2a3, Ugt2b5, Ugt3a2, Upp2, Uqcrc1, Urah, Vcp, Vkorc1, Wfdc21, Ywhab, Ywhaz, Zbtb16

Down-regulated or lower (129):
- A130040M12Rik (RIKEN cDNA A130040M12 gene)
- Abcc2 (ATP-binding cassette, sub-family C member 2)
- Acaa1b (acetyl-Coenzyme A acyltransferase 1B)
- Acadm (acyl-Coenzyme A dehydrogenase, medium chain)
- Acox2 (acyl-Coenzyme A oxidase 2, branched chain)
- Acsl1 (acyl-CoA synthetase long-chain family member 1)
- Actb (actin, beta)
- Adh1 (alcohol dehydrogenase 1 (class I))
- Ahcy (S-adenosylhomocysteine hydrolase)
- Ahsg (alpha-2-HS-glycoprotein)
- Akr1c14 (aldo-keto reductase family 1, member C14)
- Alb (albumin)
- Aldh1l1 (aldehyde dehydrogenase 1 family, member L1)
- Aldob (aldolase B, fructose-bisphosphate)
- Angptl3 (angiopoietin-like 3)
- Apoa2 (apolipoprotein A-II)
- Apoc1 (apolipoprotein C-I)
- Apoc2 (apolipoprotein C2)
- Apoe (apolipoprotein E)
- Apoh (apolipoprotein H)
- Arg1 (arginase, liver)
- Ass1 (argininosuccinate synthetase 1)
- Tat (tyrosine aminotransferase)
- Atp5mc3 (ATP synthase membrane subunit c locus 3)
- Azgp1 (alpha-2-glycoprotein 1, zinc)
- Bckdhb (branched chain ketoacid dehydrogenase E1, beta polypeptide)
- Bhmt (betaine-homocysteine methyltransferase)
- Ca3 (carbonic anhydrase 3)
- Cat (catalase)
- Cdo1 (cysteine dioxygenase 1, cytosolic)
- Cebpa (CCAAT/enhancer binding protein alpha)
- Chchd10 (coiled-coil-helix-coiled-coil-helix domain containing 10)
- Cox6b1 (cytochrome c oxidase, subunit 6B1)
- Cox7a2 (cytochrome c oxidase subunit 7A2)
- Coxfa4 (cytochrome c oxidase associated subunit FA4)
- Cps1 (carbamoyl-phosphate synthetase 1)
- Scp2 (sterol carrier protein 2, liver)
- Cth (cystathionine gamma lyase)
- Cyb5a (cytochrome b5 type A (microsomal))
- Cyc1 (cytochrome c-1)
- Cyp2b10 (cytochrome P450, family 2, subfamily b, polypeptide 10)
- Cyp2b9 (cytochrome P450, family 2, subfamily b, polypeptide 9)
- Cyp2c29 (cytochrome P450, family 2, subfamily c, polypeptide 29)
- Cyp2d26 (cytochrome P450, family 2, subfamily d, polypeptide 26)
- Cyp2d9 (cytochrome P450, family 2, subfamily d, polypeptide 9)
- Cyp2e1 (cytochrome P450, family 2, subfamily e, polypeptide 1)
- Cyp3a11 (cytochrome P450, family 3, subfamily a, polypeptide 11)
- Cyp3a25 (cytochrome P450, family 3, subfamily a, polypeptide 25)
- Cyp4a10 (cytochrome P450, family 4, subfamily a, polypeptide 10)
- Cyp4a12a (cytochrome P450, family 4, subfamily a, polypeptide 12a)
- Cyp4a14 (cytochrome P450, family 4, subfamily a, polypeptide 14)
- Cyp8b1 (cytochrome P450, family 8, subfamily b, polypeptide 1)
- Dbi (diazepam binding inhibitor)
- Eci2 (enoyl-Coenzyme A delta isomerase 2)
- Ehhadh (enoyl-Coenzyme A, hydratase/3-hydroxyacyl Coenzyme A dehydrogenase)
- Eno1b (enolase 1B, retrotransposed)
- Ephx2 (epoxide hydrolase 2, cytoplasmic)
- Fabp1 (fatty acid binding protein 1, liver)
- Fbp1 (fructose bisphosphatase 1)
- Fga (fibrinogen alpha chain)
- Fgg (fibrinogen gamma chain)
- Fh1 (fumarate hydratase 1)
- Fth1 (ferritin heavy polypeptide 1)
- G6pc1 (glucose-6-phosphatase catalytic subunit 1)
- Gc (vitamin D binding protein)
- Cycs (cytochrome c, somatic)
- Gm10293 (predicted pseudogene 10293)
- Gm13430 (predicted gene 13430)
- Gm4076 (predicted gene 4076)
- Gnmt (glycine N-methyltransferase)
- Gsta3 (glutathione S-transferase, alpha 3)
- Gstp1 (glutathione S-transferase, pi 1)
- H19 (H19, imprinted maternally expressed transcript)
- Hamp2 (hepcidin antimicrobial peptide 2)
- Hao2 (hydroxyacid oxidase 2)
- Hgd (homogentisate 1, 2-dioxygenase)
- Hmgcs2 (3-hydroxy-3-methylglutaryl-Coenzyme A synthase 2)
- Hpd (4-hydroxyphenylpyruvic acid dioxygenase)
- Hpx (hemopexin)
- Hsd11b1 (hydroxysteroid 11-beta dehydrogenase 1)
- Igfbp1 (insulin-like growth factor binding protein 1)
- Igfbp2 (insulin-like growth factor binding protein 2)
- Inmt (indolethylamine N-methyltransferase)
- Itm2b (integral membrane protein 2B)
- Lpl (lipoprotein lipase)
- Mat1a (methionine adenosyltransferase 1A)
- Mgst1 (microsomal glutathione S-transferase 1)
- Ndufa10 (NADH:ubiquinone oxidoreductase subunit A10)
- Ndufv3 (NADH:ubiquinone oxidoreductase core subunit V3)
- Noct (nocturnin)
- Oat (ornithine aminotransferase)
- Pah (phenylalanine hydroxylase)
- Pcbd1 (pterin 4 alpha carbinolamine dehydratase/dimerization cofactor of hepatocyte nuclear factor 1 alpha (TCF1) 1)
- Pcx (pyruvate carboxylase)
- Pgk1 (phosphoglycerate kinase 1)
- Phyh (phytanoyl-CoA hydroxylase)
- Plg (plasminogen)
- Plin2 (perilipin 2)
- Rbp4 (retinol binding protein 4, plasma)
- Prdx1 (peroxiredoxin 1)
- Pzp2 (PZP alpha-2-macroglobulin like 2)
- Rdh7 (retinol dehydrogenase 7)
- Rdh9 (retinol dehydrogenase 9)
- Retsat (retinol saturase (all trans retinol 13,14 reductase))
- Rnase4 (ribonuclease, RNase A family 4)
- Sar1b (secretion associated Ras related GTPase 1B)
- Scd2 (stearoyl-Coenzyme A desaturase 2)
- Selenbp1 (selenium binding protein 1)
- Selenop (selenoprotein P)
- Sephs2 (selenophosphate synthetase 2)
- Serpina1a (serine (or cysteine) peptidase inhibitor, clade A, member 1A)
- Serpina1c (serine (or cysteine) peptidase inhibitor, clade A, member 1C)
- Serpina7 (serine (or cysteine) peptidase inhibitor, clade A (alpha-1 antiproteinase, antitrypsin), member 7)
- Slc25a22 (solute carrier family 25 (mitochondrial carrier, glutamate), member 22)
- Slc27a2 (solute carrier family 27 (fatty acid transporter), member 2)
- Slco1a4 (solute carrier organic anion transporter family, member 1a4)
- Sod1 (superoxide dismutase 1, soluble)
- Sord (sorbitol dehydrogenase)
- Spink1 (serine peptidase inhibitor, Kazal type 1)
- Stard10 (StAR related lipid transfer domain containing 10)
- Sult2a2 (sulfotransferase family 2A, dehydroepiandrosterone (DHEA)-preferring, member 2)
- Tle5 (TLE family member 5, transcriptional modulator)
- Tmt1b (thiol methyltransferase 1B)
- Trf (transferrin)
- Ttr (transthyretin)
- Uba52 (ubiquitin A-52 residue ribosomal protein fusion product 1)
- Ugp2 (UDP-glucose pyrophosphorylase 2)
- Ugt2b36 (UDP glucuronosyltransferase 2 family, polypeptide B36)
- Uqcrb (ubiquinol-cytochrome c reductase binding protein)
